SLC25A44
Homo sapiens, CM4AI KOLF21J CRISPRi Gene Perturbation Atlas, Harmonizome

Up-regulated genes (219):
UBXN10, SOX18, HARS2, PRIMPOL, ADH1B, PADI1, PATE2, H4C13, MAP4, MYH2, VSTM2A, CLEC7A, CIMIP6, PAGE2B, LOC114841035, BBOF1, ZCCHC12, NLRP9, ITGB1BP2, ATAD2, SLC35G6, PAGE4, ELOA2, SERPINB8, KCNJ9,
PAG1, VMO1, UBQLNL, PCDHAC1, C20orf144, CELA2A, CCER1, MEP1B, GOLGA4, CTXND2, GAS7, EEF2K, SORCS1, HIKESHI, ATP13A4, RAB7B, CCR8, ZNF136, BHLHA15, TMEM275, CIMIP2B, GJD2, AKR1E2, HAPLN2, TAS1R1,
AQP10, ARHGAP20, PHF24, NR1H4, ATOH7, ZNF518B, SCML4, SAA1, OGFOD3, TRMT10C, OR10A3, FCRL2, RRN3, OR51I2, SPATA25, PCDHGB3, ADAT3, ABCG5, CAMK2A, LRRIQ4, LAMA4, CRIP1, C8orf74, LYL1, SLC25A35,
C10orf90, EVPL, PRDM6, CLEC4D, H3C13, HES7, ALX1, FABP12, H4C16, SPMIP8, ANGPTL8, ENDOU, SLC26A1, MIOX, ASB12, NRAP, CD248, FIMP1, CALHM3, FOXP1, CHST5, CYSLTR1, SLC25A45, HEPACAM, RAP1B,
KCNA2, COLEC10, MUC6, KCNN4, CYP8B1, SUN3, IRF4, NADSYN1, ABRA, PCDHGA9, RTL5, MAP3K14, STING1, PLAC1, CLEC14A, CRYGB, IRF5, CFAP99, PADI4, P2RY6, SERINC4, PRSS41, GJB5, LGSN, ANKS4B,
CCDC88A, GPR149, CCL5, SLC44A5, ASCL5, C7orf57, PPP2R2B, CES4A, NHERF2, CATIP, LETMD1, SPMAP1, SLC25A52, NLRP12, NAPSA, SON, C11orf96, LRRC74B, C1orf159, KRTAP8-1, AVPR2, G3BP2, JOSD2, AKR1D1, SCNN1B,
ZNF573, H2AC18, PDE7B, GOLGA1, TMEM235, CYP1A2, NSMF, H3C14, EGR2, GCNT3, CORO6, EPX, WDR87, FBXO2, TLE5, PKIA, EVI2A, CFAP276, THUMPD2, CYP3A4, ABCA13, FGL2, ITGAX, NPIPA8, POMP,
PRRT4, SFTPB, SPMIP10, OR2B11, GALNT5, CRYGN, DPY19L1, CHRD, IL19, TACSTD2, TLR10, PPP1R14D, CFI, ZNF202, ARMCX1, PCDHA8, STARD6, TCF7L1, SHISA7, CCDC28B, SLC10A6, STK40, DNAAF6, TAS2R46, EOLA2,
MTMR11, GPR52, GPR12, ATRX, SMIM45, XCL1, SERPINB4, DIS3L2, GNA15, FIBIN, GALNT9, VWA3B, XPO6, ZNF675, IFNE, C1QTNF8, GPRC5A, KRABD5, RSPH10B
